Organism: Homo sapiens
Source: Harmonizome dataset LINCS L1000 CMAP Signatures of Differentially Expressed Genes for Small Molecules
Set type: small molecule perturbation
Association: gene-small molecule associations by differential expression of gene following small molecule perturbation
Measurement: gene expression by L1000 assay

Increased expression (112):
HSPA6, JMJD6, ATP2A3, IGLV2-23, SAT1, IGKV1-5, EPRS1, ABLIM1, CLDN10, BTG3, SOCS1, PCK2, IGKV4-1, CDKN1A, CXCL2, SEL1L3, ISLR, NANS, IGL, PSAT1, PMAIP1, ARAP2, SLC7A11, AIM2, AKAP8L,
TXNL4B, IER5, ARMCX3, ATF4, TLK2, DDIT3, COL11A1, 1060P11.3, CXCL3, SLC1A4, PTGS2, HERPUD1, JCHAIN, INHBA, PELI1, GADD45B, DNAJB9, ACBD3, TSC22D3, ASNS, TIPARP, FHL2, FAS, XBP1, STK38L,
MS4A1, NFE2L1, HSPA1A, CXCL8, DDIT4, BIRC2, NIBAN1, SLC3A2, YARS1, MFAP3L, IGHM, CYB5R1, TNFAIP3, TRIB3, STXBP6, JAG1, CARS1, HMOX1, DUSP2, TES, IGKC, CD55, IFRD1, PHGDH, COL1A1,
ATF3, POU2AF1, BAG3, SNX11, CTH, CHIC2, RGS1, CHORDC1, GRB10, UFD1, SOD1, IGLJ3, HLA-B, KCMF1, P4HA2, DNAJB1, DNAJB2, HLA-DQA1, NUPR1, GADD45A, GARS1, GUSBP11, PPP1R15A, CLU, HSPH1,
TARS1, IDO1, EAF2, CBS, NFIL3, CACYBP, LGALS8, CEMIP, PROM1, ITM2A, SERPINH1, DNAJB6

Decreased expression (88):
- ABCC3 (ATP binding cassette subfamily C member 3)
- ABCG2 (ATP binding cassette subfamily G member 2 (JR blood group))
- ACTG2 (actin gamma 2, smooth muscle)
- AGTR1 (angiotensin II receptor type 1)
- AHNAK2 (AHNAK nucleoprotein 2)
- ALDH3A1 (aldehyde dehydrogenase 3 family member A1)
- ALDH3A2 (aldehyde dehydrogenase 3 family member A2)
- ALDOB (aldolase, fructose-bisphosphate B)
- AOX1 (aldehyde oxidase 1)
- AREG (amphiregulin)
- ARL4C (ARF like GTPase 4C)
- ASCL1 (achaete-scute family bHLH transcription factor 1)
- ASPH (aspartate beta-hydroxylase)
- BMI1 (BMI1 proto-oncogene, polycomb ring finger)
- CAMK2N1 (calcium/calmodulin dependent protein kinase II inhibitor 1)
- CAV1 (caveolin 1)
- CCDC85B (coiled-coil domain containing 85B)
- CCND1 (cyclin D1)
- CCNF (cyclin F)
- CD24 (CD24 molecule)
- CEBPD (CCAAT enhancer binding protein delta)
- CES2 (carboxylesterase 2)
- CFI (complement factor I)
- CHGB (chromogranin B)
- COL4A3 (collagen type IV alpha 3 chain)
- COL4A6 (collagen type IV alpha 6 chain)
- CX3CR1 (C-X3-C motif chemokine receptor 1)
- CYP3A5 (cytochrome P450 family 3 subfamily A member 5)
- CYP4F3 (cytochrome P450 family 4 subfamily F member 3)
- DACH1 (dachshund family transcription factor 1)
- DUSP4 (dual specificity phosphatase 4)
- DUSP6 (dual specificity phosphatase 6)
- EFEMP1 (EGF-like fibulin extracellular matrix protein 1)
- ELOVL6 (ELOVL fatty acid elongase 6)
- EPN2 (epsin 2)
- EREG (epiregulin)
- FST (follistatin)
- G0S2 (G0/G1 switch 2)
- GBP2 (guanylate binding protein 2)
- GPSM2 (G protein signaling modulator 2)
- GPX3 (glutathione peroxidase 3)
- HMGB1 (high mobility group box 1)
- HSD17B11 (hydroxysteroid 17-beta dehydrogenase 11)
- ID4 (inhibitor of DNA binding 4)
- IGFBP1 (insulin like growth factor binding protein 1)
- IGFBP3 (insulin like growth factor binding protein 3)
- IL1RN (interleukin 1 receptor antagonist)
- IPO7 (importin 7)
- IRS1 (insulin receptor substrate 1)
- ITGA6 (integrin subunit alpha 6)
- KYNU (kynureninase)
- LSM2 (LSM2 homolog, U6 small nuclear RNA and mRNA degradation associated)
- MYD88 (MYD88 innate immune signal transduction adaptor)
- MYH11 (myosin heavy chain 11)
- NETO2 (neuropilin and tolloid like 2)
- NFIB (nuclear factor I B)
- NR2F1 (nuclear receptor subfamily 2 group F member 1)
- NRN1 (neuritin 1)
- NRP1 (neuropilin 1)
- NT5E (5'-nucleotidase ecto)
- OLFM4 (olfactomedin 4)
- OPN3 (opsin 3)
- PAN2 (poly(A) specific ribonuclease subunit PAN2)
- PCDH9 (protocadherin 9)
- PLN (phospholamban)
- PNMA2 (PNMA family member 2)
- PRKAG2 (protein kinase AMP-activated non-catalytic subunit gamma 2)
- PRKAR1A (protein kinase cAMP-dependent type I regulatory subunit alpha)
- PRSS23 (serine protease 23)
- PSRC1 (proline and serine rich coiled-coil 1)
- RARRES1 (retinoic acid receptor responder 1)
- RHOBTB3 (Rho related BTB domain containing 3)
- RIN2 (Ras and Rab interactor 2)
- RNF167 (ring finger protein 167)
- RRS1 (regulator of ribosome synthesis 1)
- SCNN1A (sodium channel epithelial 1 subunit alpha)
- SFN (stratifin)
- SLC14A1 (solute carrier family 14 member 1 (Kidd blood group))
- STC1 (stanniocalcin 1)
- STX1A (syntaxin 1A)
- SUCLG2 (succinate-CoA ligase GDP-forming subunit beta)
- TFPI (tissue factor pathway inhibitor)
- TGFBR2 (transforming growth factor beta receptor 2)
- THSD7A (thrombospondin type 1 domain containing 7A)
- TM4SF1 (transmembrane 4 L six family member 1)
- TNC (tenascin C)
- TP53I3 (tumor protein p53 inducible protein 3)
- VCAN (versican)

Gene list: BRD-K88510285_B675700.cdx_A549_6.0_h_0.04_um
